Organism: Homo sapiens
Source: CM4AI KOLF21J CRISPRi Gene Perturbation Atlas, Harmonizome

Up-regulated genes (285):
ABCA12, ABCB1, ABCC8, ACSL6, ACSS1, ADAM2, ADAM32, ADAM8, ADAMTS7, AFTPH, AHSG, ALDH3B1, ANG, ANGPTL3, ANKRD37, ANKRD61, ANXA9, AOC3, APLN, AQP3, ARHGDIG, ARHGEF15, ATP6V0E1, AUH, AZIN2,
B3GNT8, B4GALNT1, BLTP1, BNC1, C2orf66, C2orf81, C3orf62, C6orf52, CA14, CALHM2, CAMLG, CARNS1, CASS4, CBR3, CBY3, CCAR1, CCL2, CCR10, CD164L2, CD53, CD80, CFAP119, CFAP73, CFAP74, CFAP90,
CIMIP5, CLDN1, CLDN18, CLDN23, CLXN, CMKLR1, CMPK2, COQ9, COX7B, COX7C, CPSF3, CREG2, CRIP2, CSRP1, CTF1, CTNNAL1, CTXND1, CYP27B1, DACH2, DCAF12L1, DDIT4L, DHX16, DIPK1C, DLG1, DNAAF19,
DUSP29, EFNA1, EGR2, EIF3B, EMC4, EMC6, F10, FADS3, FAM107A, FAM110A, FAM163A, FAM86B1, FHL1, FIBIN, FKBP6, FOSB, FOXI2, FRMD1, FSCN1, FTL, GBA1, GFRA3, GHR, GIPR, GJA9,
GJC2, GJD3, GNAT3, GNRH1, GPR142, H2AC1, H4C11, HAP1, HBQ1, HCRT, HCRTR1, HES1, HIGD2B, HLA-DQA1, HSD3B7, HTRA4, IFITM2, IGFBP2, IL10RA, IL23A, IL2RG, IL33, INCA1, INHBE, INSC,
IRAG2, ISL1, ITM2B, JADE1, JMJD6, JSRP1, KCNH1, KCP, KIF2B, KLF1, KLF3, KLHL10, KLK13, KLK5, KLRK1, KY, LAPTM5, LCP1, LEF1, LIN7B, LMOD3, LOC114841035, LPXN, LRRC31, LRRC61,
LRRC63, LTF, LURAP1L, LY6K, MAEL, MAMLD1, MANSC1, MBLAC1, MED24, MICOS10, MIEF2, MIEN1, MLF2, MTLN, MXRA5, MYMK, MYRFL, NBPF10, NDUFAF3, NETO1, NEU4, NFE2, NGFR, NLRC3, NME8,
NOSTRIN, NRIP3, OAS3, ODAD1, ODAD4, OIT3, OLIG2, OR2J1, ORAI1, OVGP1, P2RX2, PADI4, PCDHGA12, PCP4, PDZRN4, PFDN4, PGAM4, PGBD4, PGM5, PHF19, PIK3R3, PKP1, PLA2G10, PLCXD3, PLPPR4,
PODN, POU4F1, PPBP, PPP1R3A, PROKR1, PROKR2, PRSS54, PTGDR, PTGER1, RAB2A, RAD51AP2, RBPJL, RGPD5, RIBC1, RNASEL, RPGRIP1, RPL36A, RPL8, RPS17, RSPH10B2, SDS, SERPINB8, SERPIND1, SGCZ, SGK2,
SH2D2A, SHBG, SHD, SIAH3, SLC10A6, SLC23A1, SLC24A2, SLC25A45, SLC2A4, SLC30A9, SLC33A1, SLC52A1, SLC5A2, SLC7A14, SLC9A2, SMPD3, SOST, SPINK4, SPINK9, SPNS2, SPRR2F, ST8SIA4, STAB1, STK24, SULT1C4,
SYT5, SYTL5, TAS2R30, TBC1D24, TCAF2, TG, THBD, THBS4, THEM5, TMC3, TMEM229A, TMEM234, TMEM64, TNFRSF11B, TPI1, TSPAN8, TTLL13, UAP1L1, UBB, UBE2NL, UCHL5, UGT2B4, UNC119B, WDR93, WFDC1,
WLS, ZBTB16, ZC3H7B, ZNF112, ZNF597, ZNF70, ZNF705A, ZNF780A, ZNF816, ZNHIT2

Silenced gene: TRAPPC2L
